Idarubicin (hydrochloride)_A498
Homo sapiens, Harmonizome dataset Tahoe Therapeutics Tahoe 100M Perturbation Atlas

Idarubicin (hydrochloride) perturbation in A498 cell line (Tahoe Therapeutics)

Set type: drug perturbation
Association: gene-drug perturbation associations by differential expression of gene following drug perturbation
Measurement: gene expression by RNA-seq

Increased expression (100):
- FTH1 (ferritin heavy chain 1)
- RPS6 (ribosomal protein S6)
- POLR2A (RNA polymerase II subunit A)
- MDM2 (MDM2 proto-oncogene)
- RPS2 (ribosomal protein S2)
- TPM3 (tropomyosin 3)
- HSP90B1 (heat shock protein 90 beta family member 1)
- SPARC (secreted protein acidic and cysteine rich)
- GPC5 (glypican 5)
- SFTPA2 (surfactant protein A2)
- NFE2L1 (NFE2 like bZIP transcription factor 1)
- TIMP2 (TIMP metallopeptidase inhibitor 2)
- TLN1 (talin 1)
- FTL (ferritin light chain)
- HSP90AB1 (heat shock protein 90 alpha family class B member 1)
- CTSD (cathepsin D)
- RPS8 (ribosomal protein S8)
- EIF1 (eukaryotic translation initiation factor 1)
- RND3 (Rho family GTPase 3)
- HSPA8 (heat shock protein family A (Hsp70) member 8)
- ATF3 (activating transcription factor 3)
- DSTN (destrin, actin depolymerizing factor)
- CALR (calreticulin)
- RPL4 (ribosomal protein L4)
- IL32 (interleukin 32)
- ARL6IP1 (ARL6 interacting reticulophagy regulator 1)
- APLP2 (amyloid beta precursor like protein 2)
- NPM1 (nucleophosmin 1)
- MAP1LC3B (microtubule associated protein 1 light chain 3 beta)
- HADHA (hydroxyacyl-CoA dehydrogenase trifunctional multienzyme complex subunit alpha)
- SERF2 (small EDRK-rich factor 2)
- GAPDH (glyceraldehyde-3-phosphate dehydrogenase)
- PPP1R15A (protein phosphatase 1 regulatory subunit 15A)
- YBX1 (Y-box binding protein 1)
- IGFBP7 (insulin like growth factor binding protein 7)
- PDIA3 (protein disulfide isomerase family A member 3)
- SEPTIN9 (septin 9)
- FLNA (filamin A)
- MSN (moesin)
- RPLP2 (ribosomal protein lateral stalk subunit P2)
- TPI1 (triosephosphate isomerase 1)
- TAFA2 (TAFA chemokine like family member 2)
- PGAM4 (phosphoglycerate mutase family member 4)
- MYH9 (myosin heavy chain 9)
- RPS12 (ribosomal protein S12)
- S100A11 (S100 calcium binding protein A11)
- PITPNC1 (phosphatidylinositol transfer protein cytoplasmic 1)
- BRD2 (bromodomain containing 2)
- EIF4H (eukaryotic translation initiation factor 4H)
- PEA15 (proliferation and apoptosis adaptor protein 15)
- B3GALT1 (beta-1,3-galactosyltransferase 1)
- SERPINE2 (serpin family E member 2)
- GRN (granulin precursor)
- RIPOR1 (RHO family interacting cell polarization regulator 1)
- RHBDF2 (rhomboid 5 homolog 2)
- COL4A1 (collagen type IV alpha 1 chain)
- ZMAT3 (zinc finger matrin-type 3)
- HSPH1 (heat shock protein family H (Hsp110) member 1)
- TUBA1B (tubulin alpha 1b)
- RTN4 (reticulon 4)
- OPTN (optineurin)
- WNK1 (WNK lysine deficient protein kinase 1)
- TMA7 (translation machinery associated 7 homolog)
- EEF1G (eukaryotic translation elongation factor 1 gamma)
- EPHA4 (EPH receptor A4)
- SRP14 (signal recognition particle 14)
- HMGB2 (high mobility group box 2)
- RPL26 (ribosomal protein L26)
- ARHGAP21 (Rho GTPase activating protein 21)
- ACYP2 (acylphosphatase 2)
- KIF5B (kinesin family member 5B)
- KTN1 (kinectin 1)
- BCAP31 (B cell receptor associated protein 31)
- PDIA4 (protein disulfide isomerase family A member 4)
- E2F7 (E2F transcription factor 7)
- TNRC18 (trinucleotide repeat containing 18)
- RPL14 (ribosomal protein L14)
- NDUFAF6 (NADH:ubiquinone oxidoreductase complex assembly factor 6)
- LAMP2 (lysosome associated membrane protein 2)
- ARL15 (ARF like GTPase 15)
- EIF2AK1 (eukaryotic translation initiation factor 2 alpha kinase 1)
- EEF1A1 (eukaryotic translation elongation factor 1 alpha 1)
- AKAP12 (A-kinase anchoring protein 12)
- KLHL29 (kelch like family member 29)
- FAM219A (family with sequence similarity 219 member A)
- CXXC1 (CXXC finger protein 1)
- GNAS (GNAS complex locus)
- PHLDA2 (pleckstrin homology like domain family A member 2)
- RPL12 (ribosomal protein L12)
- SLC7A5 (solute carrier family 7 member 5)
- C8orf33 (chromosome 8 open reading frame 33)
- SELENOK (selenoprotein K)
- CD99 (CD99 molecule (Xg blood group))
- BNIP3L (BCL2 interacting protein 3 like)
- RPL13A (ribosomal protein L13a)
- STOM (stomatin)
- RPS3 (ribosomal protein S3)
- WASL (WASP like actin nucleation promoting factor)
- PLAUR (plasminogen activator, urokinase receptor)
- SYAP1 (synapse associated protein 1)

Decreased expression (100):
- GPC6 (glypican 6)
- EXT1 (exostosin glycosyltransferase 1)
- CXCL8 (C-X-C motif chemokine ligand 8)
- FRMD4A (FERM domain containing 4A)
- TRIO (trio Rho guanine nucleotide exchange factor)
- RAI14 (retinoic acid induced 14)
- FNDC3B (fibronectin type III domain containing 3B)
- NAMPT (nicotinamide phosphoribosyltransferase)
- GLIS3 (GLIS family zinc finger 3)
- NDRG1 (N-myc downstream regulated 1)
- SOD2 (superoxide dismutase 2)
- VIM (vimentin)
- IGFBP3 (insulin like growth factor binding protein 3)
- KCNMA1 (potassium calcium-activated channel subfamily M alpha 1)
- ZCCHC7 (zinc finger CCHC-type containing 7)
- TSHZ2 (teashirt zinc finger homeobox 2)
- HNRNPA2B1 (heterogeneous nuclear ribonucleoprotein A2/B1)
- GFPT1 (glutamine--fructose-6-phosphate transaminase 1)
- CD44 (CD44 molecule (IN blood group))
- P3H2 (prolyl 3-hydroxylase 2)
- CP (ceruloplasmin)
- UBA6 (ubiquitin like modifier activating enzyme 6)
- ASPH (aspartate beta-hydroxylase)
- IARS1 (isoleucyl-tRNA synthetase 1)
- TXNRD1 (thioredoxin reductase 1)
- VCL (vinculin)
- PBX1 (PBX homeobox 1)
- PLIN2 (perilipin 2)
- SMAD3 (SMAD family member 3)
- ZFP36L1 (ZFP36 like 1 zinc finger CCCH-type)
- ABCA1 (ATP binding cassette subfamily A member 1)
- SPAG9 (sperm associated antigen 9)
- KYNU (kynureninase)
- MAP1B (microtubule associated protein 1B)
- NRP2 (neuropilin 2)
- PALLD (palladin, cytoskeletal associated protein)
- BIRC6 (baculoviral IAP repeat containing 6)
- PDE4D (phosphodiesterase 4D)
- RAB2A (RAB2A, member RAS oncogene family)
- RICTOR (RPTOR independent companion of MTOR complex 2)
- COPA (coat protein complex I subunit alpha)
- COG5 (component of oligomeric golgi complex 5)
- RAB1A (RAB1A, member RAS oncogene family)
- RHEB (Ras homolog, mTORC1 binding)
- CALU (calumenin)
- CA12 (carbonic anhydrase 12)
- MX1 (MX dynamin like GTPase 1)
- TPM1 (tropomyosin 1)
- TMSB10 (thymosin beta 10)
- NRIP1 (nuclear receptor interacting protein 1)
- DIAPH3 (diaphanous related formin 3)
- VCAM1 (vascular cell adhesion molecule 1)
- TBL1XR1 (TBL1X/Y related 1)
- ANKRD17 (ankyrin repeat domain 17)
- ZC3HAV1 (zinc finger CCCH-type containing, antiviral 1)
- LPP (LIM domain containing preferred translocation partner in lipoma)
- RNF213 (ring finger protein 213)
- PAX8 (paired box 8)
- RRBP1 (ribosome binding protein 1)
- MORF4L2 (mortality factor 4 like 2)
- IRS2 (insulin receptor substrate 2)
- TFPI (tissue factor pathway inhibitor)
- SLC39A14 (solute carrier family 39 member 14)
- MARCHF6 (membrane associated ring-CH-type finger 6)
- UBE2H (ubiquitin conjugating enzyme E2 H)
- DLG1 (discs large MAGUK scaffold protein 1)
- SF3B1 (splicing factor 3b subunit 1)
- CLINT1 (clathrin interactor 1)
- RRM2 (ribonucleotide reductase regulatory subunit M2)
- STK17A (serine/threonine kinase 17a)
- NFIB (nuclear factor I B)
- STAT1 (signal transducer and activator of transcription 1)
- KPNB1 (karyopherin subunit beta 1)
- NF1 (neurofibromin 1)
- UGCG (UDP-glucose ceramide glucosyltransferase)
- SPDYA (speedy/RINGO cell cycle regulator family member A)
- TNS3 (tensin 3)
- RPS6KC1 (ribosomal protein S6 kinase C1)
- ZBTB20 (zinc finger and BTB domain containing 20)
- POTEF (POTE ankyrin domain family member F)
- PTK2 (protein tyrosine kinase 2)
- PTBP3 (polypyrimidine tract binding protein 3)
- LDHA (lactate dehydrogenase A)
- SBF2 (SET binding factor 2)
- EML4 (EMAP like 4)
- NFE2L2 (NFE2 like bZIP transcription factor 2)
- RAD51B (RAD51 paralog B)
- FMNL2 (formin like 2)
- NRP1 (neuropilin 1)
- LITAF (lipopolysaccharide induced TNF factor)
- HNRNPD (heterogeneous nuclear ribonucleoprotein D)
- ITGAV (integrin subunit alpha V)
- SQSTM1 (sequestosome 1)
- RPL35A (ribosomal protein L35a)
- MTDH (metadherin)
- CBX3 (chromobox 3)
- MON2 (MON2 regulator of endosome-to-Golgi trafficking)
- LMAN1 (lectin, mannose binding 1)
- ZFAND3 (zinc finger AN1-type containing 3)
- UBC (ubiquitin C)
